Zomepirac-11 mg/kg in Saline-Rat-Kidney-1d
Rattus norvegicus, Enrichr library DrugMatrix

Set type: genes differentially expressed in rat or human cells and tissues after a compound
Resource: https://ntp.niehs.nih.gov/drugmatrix/

Up-regulated or higher (331):
Mrps23, Timm23, Akap4, Tyrobp, Pklr, Sft2d1, Wtap, Tmem50a, Abhd14a, Slc7a12, Scn4a, Exosc4, Cdo1, Pcbp4, Nudt16l1, Defb1, Tpd52l2, Tmem126a, Rpl35a, Rexo2, Tarbp2, Anxa1, Pfdn5, Wdr12, Bdh2,
Calm2, Cmbl, Tnfsf12, Mmp2, Ibsp, Pabir1, Ncbp1, Babam2, Mrps24, H1f0, G3bp2, Baat, Zfp746, Mrps5, Rps20, Rps19, Anapc15, Glod5, C5h1orf210, Ran, Hacd2, Dusp2, Gprc5c, Npc2, Pop5,
Ing4, Acaa2, Inmt, Eif4a1, Adra1b, Macrod1, Pole4, Dusp7, Polr2g, Timm21, C1h11orf58, Uxt, Dusp11, Calml4, RGD1564906, Psmb3, RGD1563521, Dhrs1, Stmp1, Alpk3, Ghdc, Tmem14c, Pld2, Sertad1, Trnt1,
Prdx4, Slc31a2, Rhoc, Cisd1, Actl6a, Tmed7, Fam98a, Scrn2, Med21, Rpl39, Sars1, Mgat3, Calm3, Eif2s2, Mrpl16, Pebp1, Slc22a12, Slc25a45, Hdhd2, Vps29, Rai14, Slc2a5, Tmem223, Rab5if, Klc4,
Hprt1, Cib1, Cdk1, Hmga2, Gstp1, Yipf5, Tmem256, Dph3, Fcf1, Apoa1, RGD1565157, Taf11, Atp5pb, Kgd4, Mcrip2, Cmpk1, Ppm1f, Pgam1, Cox14, Dnajc15, Spon2, Coa4, Prdx2, Usp3, Psme1,
Timm13, Capn15, Asxl1, Rpl32, Kcna2, Cdc42, Itpa, Ppp4r3a, Arl1, Ldhal1, Pecr, Dram2, Smad5, Hao2, Selenoh, Mterf4, Mat2b, Gnmt, Pex39, Cox5a, Mrpl14, Selenof, Il2rb, Psmd6, Adora3,
Gnpnat1, Pef1, Qprt, Fcgrt, Sc5d, Folr1, Eif3g, S100a1, Mrpl9, Khk, Ubxn6, Mcee, Gpha2, Tuba1b, Rps10, S100a4, Use1, Bri3, Sdf2l1, Iah1, Lage3, Ndufb11, Mif, Tbca, Pola2,
LOC103690178, Ndufb8, Cd302, C19h19orf53, Ccdc12, Dapk1, Katnbl1, Txn1, Eif2s1, Atp5po, Tceal9, Sfr1, Sctr, Mpc1, Hikeshi, Pnpt1, Clns1a, Txnl4b, Trappc6a, Ubl3, Scoc, Spp2, Utp3, Dmac1, Gadd45gip1,
Nubp1, Wfdc2, Commd6, Sar1b, Trappc5, Tagln2, Rab11a, Serpini2, Dao, Abhd8, Ssr2, Selenow, Faap24, Sub1, RGD1561181, Atp6v1f, S100a16, Paxx, Prodh2, Tff3, Yrdc, Snrnp27, Cryzl1, Map2k5, Ldha,
Atp6v0e2, Gsta2, Naxe, Pdcd6ip, Dbndd2, Idi1, Gpx3, Inhbe, Cyp1a1, Ttc1, Vps25, Arf5, Bzw1, Skic8, Higd2a, Erlin1, Vps51, Popdc2, Akr1b1, Pfdn1, Banf1, Asic3, Rps17, Tmem205, Acadvl,
Ntmt1, Cdc50a, Bola1, Ube2b, Foxa3, Ccdc126, Gpx8, Msrb1, Dohh, Yipf1, Cope, Psmb10, Itm2c, Psma6, Psmd3, Ppp1ca, Washc3, Fbxo6, Psmb7, Ndufs7, Dnpep, Dcxr, Chrac1, G0s2, Ovca2,
Ctsf, Tnf, Cops9, Nap1l4, Rbp1, Dctpp1, Dnajc24, Hacl1, Hspe1, Slc6a18, Grpel1, Timm10, Mrps33, Sert1, Ppie, Serf2, Trir, Pkd2, Atp6v1c1, Ppa1, Jagn1, Amacr, Ndufa5, Cox7a2l, Cbr4,
Dnaja2, Lrrc42, Scnm1, Tln2, Glyatl2, Nsmce1, Kifc1, Rpl10, Fuom, Mgat1, Rps15, C18h18orf32, Cstb, Nptxr, Pet100, Acadl, Igfbp2, Papss1, Shmt2, Pdcd2, Rarres2, Mrps7, Rangrf, Ephx2, Rrp7a,
Nae1, Lamtor1, Vamp5, Uqcc2, Cltrn, Psmb4

Down-regulated or lower (269):
Aadat, Abhd14b, Abhd17c, Acadm, Acox1, Acsm2, Acss2, Acta2, Acy1, Acyp1, Agxt2, Ak3, Akap17a, Akr1a1, Aldh6a1, Anpep, Apoe, Atp2b1, Atp5f1a, Atp5f1c, Atp5mc3, Atp6ap2, Atp6v1a, Atrnl1, Bckdk,
Bex3, Bkgd, C13h1orf115, C1qbp, Ca2, Calb1, Camk2n1, Cbs, Cbx6, Ccdc47, Cd74, Cdhr5, Cdipt, Cdv3l1, Cfl1, Cisd3, Clta, Cltc, Cmtr1, Cndp1, Coa5, Commd8, Comt, Copa, Cops6,
Crat, Cryz, Ctsh, Cubn, Cwc27, Cx3cl1, Cxcl12, Cxxc5, Cycs, Cyp2e1, Dab2ip, Ddc, Degs1, Dgkg, Dpp4, Dusp3, Dyrk2, Eci3, Eef2, Efr3a, Egf, Eif5b-ps1, Enpep, Epb41l5, Epcam,
Eps8, Erp29, Esd, Ethe1, Etnk1, Ezr, Fahd2a, Fam120a, Fbln5, Fbp1, Fbxw11, Fbxw5, Fhl1, Fmo1, Fmo3, Fth1, Furin, G6pc1, Gabarap, Galnt11, Gars1, Gclc, Gclm, Ggh, Glb1,
Glul, Gnb1, Grhpr, Grn, Gspt1, Gsta3, Gstt3, Hadh, Hdac6, Hexa, Hipk1, Hk1, Hmgn1, Hnrnpk, Hnrnpm, Hp1bp3, Hsbp1, Hsd11b2, Hspa5, Igfbp5, Immt, Ip6k1, Ipmk, Irf2bpl, Ivd,
Kank1, Kctd6, Kiaa1191, Klf9, Kmo, Lamp1, Ldhb, LOC685548, Lrp2, Lrpap1, Ltbp4, Mesd, Mgat4b, Micos10, Mpp1, Mrfap1, Mrpl15, Mtarc2, Mxd4, Myh9, Ndrg1, Ndufa3, Ndufb5, Nfib, Nherf1,
Nid2, Nipsnap1, Nisch, Nit1, Nlgn2, Nme2, Nomo1, Nudt4, Odc1, Osgin1, Oxa1l, Pacc1, Pacsin2, Pah, Palm2akap2, Park7, Pcbp1, Pck1, Pgap6, Plpp3, Pnpla2, Ppfibp1, Ppp2cb, Prkar2a, Prph,
Psat1, Psmc5, Psmd2, Ptcd3, PTHR1, Ptpn11, Pts, Pttg1ip, Pyroxd2, Rad23b, Rbbp7, Rbis, Rbm39, Rbm8a, Rere, Rhcg, Rhot1, Rida, Rnasek, Rnf130, Rpl10a, Rpl12, Rpl23, Rpl29, Rpl6,
Rps11, Rps6, Rps8, RT1-Da, Sdcbp, Sdhb, Selenop, Sf3b2, Sft2d2, Skap2, Slc22a2, Slc25a10, Slc25a3, Slc25a30, Slc37a4, Slc38a2, Slc3a1, Slc3a2, Slc4a4, Smpd1, Snw1, Snx5, Sod1, Son, Sparc,
Sptbn1, Sptlc1, Srsf5, Stard7, Stat3, Stmn1, Sult1c2a, Sypl1, Tardbp, Tcp1, Tgm2, Thnsl2, Tln1, Tmed9, Tmem150a, Tns1, Tor1b, Tpcn1, Tpt1, Trak1, Trim28, Tsc22d1, Tspan3, Tst, Tubb4b,
Txnip, Ugdh, UGT1A6, Umod, Uqcrh, Vdac2, Vdac3, Vegfa, Vim, Wbp1l, Wbp2, Wdfy1, Wdr1, Wdr13, Wsb2, Xpo7, Xylb, Ybx1, Zfp36l1
